BRD-K60219430_-666_MCF7_6.0_h_10.0_um
Homo sapiens, Harmonizome dataset LINCS L1000 CMAP Signatures of Differentially Expressed Genes for Small Molecules

Set type: small molecule perturbation
Association: gene-small molecule associations by differential expression of gene following small molecule perturbation
Measurement: gene expression by L1000 assay

Increased expression (42):
1060P11.3 ACLY ACSL1 APLP2 ASNS ASS1 CAV1 CCL20 CYP51A1 DDIT4 DHCR7 DUSP1 DUSP4 FADS2 FDPS FZD7 GCLC HMGCR HMGCS1 IDI1 INSIG1 LBH LDLR LSS MSMO1
NAMPT NFKBIA NPC1 PCK2 PGD PLK2 PSAP QPCT RBPMS SCD SEMA3C SLC2A6 SQLE ST6GALNAC2 TRIB3 TSC22D3 YBX3

Decreased expression (39):
- ASPM (assembly factor for spindle microtubules)
- ATF5 (activating transcription factor 5)
- AURKA (aurora kinase A)
- CDCA8 (cell division cycle associated 8)
- CDK1 (cyclin dependent kinase 1)
- CENPA (centromere protein A)
- CENPE (centromere protein E)
- CENPF (centromere protein F)
- CPS1 (carbamoyl-phosphate synthase 1)
- CTSC (cathepsin C)
- DDX3Y (DEAD-box helicase 3 Y-linked)
- DEPDC1 (DEP domain containing 1)
- DLGAP5 (DLG associated protein 5)
- GABPB1 (GA binding protein transcription factor subunit beta 1)
- GLDC (glycine decarboxylase)
- HMMR (hyaluronan mediated motility receptor)
- HOXC10 (homeobox C10)
- HOXC6 (homeobox C6)
- KIF14 (kinesin family member 14)
- KIF15 (kinesin family member 15)
- KIF20A (kinesin family member 20A)
- KIF2C (kinesin family member 2C)
- KIF4A (kinesin family member 4A)
- MKI67 (marker of proliferation Ki-67)
- MT1E (metallothionein 1E)
- MT1F (metallothionein 1F)
- PLK1 (polo like kinase 1)
- PRC1 (protein regulator of cytokinesis 1)
- PTTG1 (PTTG1 regulator of sister chromatid separation, securin)
- RPS4Y1 (ribosomal protein S4 Y-linked 1)
- SAMSN1 (SAM domain, SH3 domain and nuclear localization signals 1)
- SELENOP (selenoprotein P)
- SMARCA1 (SNF2 related chromatin remodeling ATPase 1)
- SNCA (synuclein alpha)
- SRGN (serglycin)
- TOP2A (DNA topoisomerase II alpha)
- TPX2 (TPX2 microtubule nucleation factor)
- TTK (TTK protein kinase)
- UBE2C (ubiquitin conjugating enzyme E2 C)
